Gene set: AC013394.2-ASO_G0272888_AD_07-DEGs
Species: Homo sapiens
Database: Enrichr library FANTOM6 lncRNA KD DEGs
Set type: genes differentially expressed after knockdown, knockout, mutation or overexpression of the named gene
Resource: https://fantom.gsc.riken.jp/6/

Up-regulated or higher (16):
ITGA2, FAS, TMEM217, NKAPL, GPR68, CHD2, TMEM33, MIR199A2, XDH, LCE2A, MAMDC2, ACTG2, SLC6A15, MAST4, PIK3IP1, PLIN2

Down-regulated or lower (67):
- SETD3 (SET domain containing 3, actin N3(tau)-histidine methyltransferase)
- VGLL3 (vestigial like family member 3)
- CHMP7 (charged multivesicular body protein 7)
- TRIP13 (thyroid hormone receptor interactor 13)
- HTATSF1 (HIV-1 Tat specific factor 1)
- TSPOAP1 (TSPO associated protein 1)
- KCNK6 (potassium two pore domain channel subfamily K member 6)
- USP30 (ubiquitin specific peptidase 30)
- SNX19 (sorting nexin 19)
- ADRA1D (adrenoceptor alpha 1D)
- XPOT (exportin for tRNA)
- PAPSS2 (3'-phosphoadenosine 5'-phosphosulfate synthase 2)
- POLD1 (DNA polymerase delta 1, catalytic subunit)
- TTC3 (tetratricopeptide repeat domain 3)
- RNF130 (ring finger protein 130)
- ITFG1 (integrin alpha FG-GAP repeat containing 1)
- ASH2L (ASH2 like, histone lysine methyltransferase complex subunit)
- UTP18 (UTP18 small subunit processome component)
- MYO1D (myosin ID)
- RICTOR (RPTOR independent companion of MTOR complex 2)
- RBM27 (RNA binding motif protein 27)
- TP53I11 (tumor protein p53 inducible protein 11)
- ALKBH8 (alkB homolog 8, tRNA methyltransferase)
- MYO1C (myosin IC)
- SVIL (supervillin)
- SMC6 (structural maintenance of chromosomes 6)
- MTERF3 (mitochondrial transcription termination factor 3)
- FADS1 (fatty acid desaturase 1)
- CABIN1 (calcineurin binding protein 1)
- C2orf68 (chromosome 2 open reading frame 68)
- MN1 (MN1 proto-oncogene, transcriptional regulator)
- TYMP (thymidine phosphorylase)
- CPXM1 (carboxypeptidase X, M14 family member 1)
- INPP5F (inositol polyphosphate-5-phosphatase F)
- GMCL1 (germ cell-less 1, spermatogenesis associated)
- CTNNAL1 (catenin alpha like 1)
- H6PD (hexose-6-phosphate dehydrogenase/glucose 1-dehydrogenase)
- PHGDH (phosphoglycerate dehydrogenase)
- PTPRS (protein tyrosine phosphatase receptor type S)
- MTHFD2 (methylenetetrahydrofolate dehydrogenase (NADP+ dependent) 2, methenyltetrahydrofolate cyclohydrolase)
- FXN (frataxin)
- HIBADH (3-hydroxyisobutyrate dehydrogenase)
- MOXD1 (monooxygenase DBH like 1)
- CTSF (cathepsin F)
- LMNB2 (lamin B2)
- FKBP5 (FKBP prolyl isomerase 5)
- EIF2B1 (eukaryotic translation initiation factor 2B subunit alpha)
- FKBP4 (FKBP prolyl isomerase 4)
- FAM120A (family with sequence similarity 120 member A)
- MIEN1 (migration and invasion enhancer 1)
- ZW10 (zw10 kinetochore protein)
- NBPF1 (NBPF member 1)
- LOC101927480 (uncharacterized LOC101927480)
- EIF2AK4 (eukaryotic translation initiation factor 2 alpha kinase 4)
- SSRP1 (structure specific recognition protein 1)
- CNOT9 (CCR4-NOT transcription complex subunit 9)
- GCSH (glycine cleavage system protein H)
- RBL2 (RB transcriptional corepressor like 2)
- FGD5-AS1 (FGD5 antisense RNA 1)
- CLINT1 (clathrin interactor 1)
- RRP1B (ribosomal RNA processing 1B)
- TUB (TUB bipartite transcription factor)
- SRSF4 (serine and arginine rich splicing factor 4)
- NOP14 (NOP14 nucleolar protein)
- ACER3 (alkaline ceramidase 3)
- FBLN2 (fibulin 2)
- RPS6KA2 (ribosomal protein S6 kinase A2)
